BRD-K82036761_-666_HEPG2_6.0_h_10.0_um
Homo sapiens, Harmonizome dataset LINCS L1000 CMAP Signatures of Differentially Expressed Genes for Small Molecules

Set type: small molecule perturbation
Association: gene-small molecule associations by differential expression of gene following small molecule perturbation
Measurement: gene expression by L1000 assay

Increased expression (66):
- SORBS3 (sorbin and SH3 domain containing 3)
- MARCHF6 (membrane associated ring-CH-type finger 6)
- 1060P11.3
- TPBG (trophoblast glycoprotein)
- ZMIZ1 (zinc finger MIZ-type containing 1)
- RUBCNL (rubicon like autophagy enhancer)
- SDC2 (syndecan 2)
- AHCYL1 (adenosylhomocysteinase like 1)
- LEF1 (lymphoid enhancer binding factor 1)
- CFB (complement factor B)
- CA1 (carbonic anhydrase 1)
- RBKS (ribokinase)
- SCGB2A1 (secretoglobin family 2A member 1)
- MAP7 (microtubule associated protein 7)
- UFM1 (ubiquitin fold modifier 1)
- COX6C (cytochrome c oxidase subunit 6C)
- GSN (gelsolin)
- PRSS8 (serine protease 8)
- DDIT4 (DNA damage inducible transcript 4)
- TMOD1 (tropomodulin 1)
- EPHX1 (epoxide hydrolase 1)
- ABAT (4-aminobutyrate aminotransferase)
- GATM (glycine amidinotransferase)
- DHX40 (DEAH-box helicase 40)
- JUND (JunD proto-oncogene, AP-1 transcription factor subunit)
- SOX9 (SRY-box transcription factor 9)
- PIPOX (pipecolic acid and sarcosine oxidase)
- STC1 (stanniocalcin 1)
- PCK1 (phosphoenolpyruvate carboxykinase 1)
- HMGCS1 (3-hydroxy-3-methylglutaryl-CoA synthase 1)
- EMX2 (empty spiracles homeobox 2)
- ERBB3 (erb-b2 receptor tyrosine kinase 3)
- ZFP36L2 (ZFP36 like 2 zinc finger CCCH-type)
- AMACR (alpha-methylacyl-CoA racemase)
- PDZK1 (PDZ domain containing 1)
- PXDN (peroxidasin)
- ESR1 (estrogen receptor 1)
- ACOX2 (acyl-CoA oxidase 2)
- SHTN1 (shootin 1)
- DPY19L4 (dpy-19 like 4)
- HMGCR (3-hydroxy-3-methylglutaryl-CoA reductase)
- SERINC5 (serine incorporator 5)
- CH25H (cholesterol 25-hydroxylase)
- SRD5A1 (steroid 5 alpha-reductase 1)
- BASP1 (brain abundant membrane attached signal protein 1)
- SLC7A11 (solute carrier family 7 member 11)
- SIAH2 (siah E3 ubiquitin protein ligase 2)
- FABP1 (fatty acid binding protein 1)
- EPHB2 (EPH receptor B2)
- MSMO1 (methylsterol monooxygenase 1)
- ANKRD10 (ankyrin repeat domain 10)
- SH3YL1 (SH3 and SYLF domain containing 1)
- CRABP2 (cellular retinoic acid binding protein 2)
- CAPG (capping actin protein, gelsolin like)
- LAMP1 (lysosome associated membrane protein 1)
- BNIP3L (BCL2 interacting protein 3 like)
- NFKBIB (NFKB inhibitor beta)
- AGT (angiotensinogen)
- SC5D (sterol-C5-desaturase)
- MAPKAPK2 (MAPK activated protein kinase 2)
- SCNN1A (sodium channel epithelial 1 subunit alpha)
- FDFT1 (farnesyl-diphosphate farnesyltransferase 1)
- FOXO3 (forkhead box O3)
- APOA1 (apolipoprotein A1)
- COL6A2 (collagen type VI alpha 2 chain)
- WFS1 (wolframin ER transmembrane glycoprotein)

Decreased expression (56):
- SPARC (secreted protein acidic and cysteine rich)
- TFPI2 (tissue factor pathway inhibitor 2)
- TRAPPC3 (trafficking protein particle complex subunit 3)
- IER3 (immediate early response 3)
- CTSS (cathepsin S)
- TSPO (translocator protein)
- TSPAN13 (tetraspanin 13)
- FABP5 (fatty acid binding protein 5)
- CD24 (CD24 molecule)
- CXCL8 (C-X-C motif chemokine ligand 8)
- PEG3 (paternally expressed 3)
- ID1 (inhibitor of DNA binding 1)
- FKBP11 (FKBP prolyl isomerase 11)
- ALDH1A1 (aldehyde dehydrogenase 1 family member A1)
- S100A9 (S100 calcium binding protein A9)
- KRT14 (keratin 14)
- DUSP6 (dual specificity phosphatase 6)
- NCK1 (NCK adaptor protein 1)
- ENC1 (ectodermal-neural cortex 1)
- ID3 (inhibitor of DNA binding 3)
- MIA (MIA SH3 domain containing)
- MTCL1 (microtubule crosslinking factor 1)
- TCN1 (transcobalamin 1)
- FOSL1 (FOS like 1, AP-1 transcription factor subunit)
- ALOX5 (arachidonate 5-lipoxygenase)
- LDHB (lactate dehydrogenase B)
- LYZ (lysozyme)
- ODC1 (ornithine decarboxylase 1)
- CXCL1 (C-X-C motif chemokine ligand 1)
- CD200 (CD200 molecule)
- F2RL1 (F2R like trypsin receptor 1)
- GRWD1 (glutamate rich WD repeat containing 1)
- FHL1 (four and a half LIM domains 1)
- MACF1 (microtubule actin crosslinking factor 1)
- ADGRG6 (adhesion G protein-coupled receptor G6)
- TM4SF1 (transmembrane 4 L six family member 1)
- S100A8 (S100 calcium binding protein A8)
- UAP1 (UDP-N-acetylglucosamine pyrophosphorylase 1)
- EPB41L2 (erythrocyte membrane protein band 4.1 like 2)
- FASTKD5 (FASTK mitochondrial RNA regulator 5)
- CTPS1 (CTP synthase 1)
- ANXA10 (annexin A10)
- S100A12 (S100 calcium binding protein A12)
- FHL2 (four and a half LIM domains 2)
- XIST (X inactive specific transcript)
- DLD (dihydrolipoamide dehydrogenase)
- FCGR3B (Fc gamma receptor IIIb)
- S100P (S100 calcium binding protein P)
- NFIB (nuclear factor I B)
- ANXA1 (annexin A1)
- PRKAR2B (protein kinase cAMP-dependent type II regulatory subunit beta)
- CXCL5 (C-X-C motif chemokine ligand 5)
- BMP4 (bone morphogenetic protein 4)
- GSPT2 (G1 to S phase transition 2)
- PDLIM1 (PDZ and LIM domain 1)
- HSPA1A (heat shock protein family A (Hsp70) member 1A)
